Organism: Homo sapiens
Source: Enrichr library RummaGEO DrugPerturbations 2025 (part 2 of 2)
Set type: genes differentially expressed after treatment with a drug or compound
Resource: https://rummageo.com/

Down-regulated or lower, continued:
AVPI1, AZIN1, B3GLCT, B3GNT2, B4GALT4, B4GALT5, B4GAT1, BAALC, BAAT, BABAM1, BACE2, BAHCC1, BAIAP2, BAMBI, BAX, BAZ2B, BBS4, BBS5, BCAN, BCAS3, BECN1, BEST1, BEX4, BFAR, BHLHE40,
BICDL1, BIRC7, BLCAP, BLVRB, BMP2K, BMP7, BMPR1A, BMPR1B, BMPR2, BNC2, BOK, BRMS1L, BST2, BTBD10, BTG3, BTK, C11orf24, C11orf96, C14orf132, C19orf12, C1orf115, C1orf122, C1orf21, C1orf216, C1S,
C21orf91, C2orf72, C3orf38, C3orf70, CA14, CABLES2, CABP5, CACNA1H, CADM4, CALM1, CALM3, CAMK1G, CAMK4, CAND2, CAP1, CAPN3, CAPN7, CAPZB, CARD14, CARHSP1, CARMIL1, CASKIN1, CBX1, CBX4, CCDC137,
CCDC144A, CCDC154, CCDC43, CCDC8, CCDC85C, CCDC86, CCL18, CCND1, CCNF, CCNG1, CCNH, CCNT2, CCS, CD200, CD63, CD70, CD82, CD99, CDC16, CDC23, CDC42BPG, CDCA8, CDH15, CDHR1, CDK2,
CDK2AP2, CDK5R1, CDKN2D, CDPF1, CEBPD, CELF2, CEP131, CEP170, CEP170B, CEP70, CERK, CERS4, CERT1, CFAP20DC, CFAP61, CFAP90, CFDP1, CFLAR, CGGBP1, CHCHD6, CHD1, CHDH, CHFR, CHGA, CHKA,
CHL1, CHMP1A, CHMP2B, CHST6, CHURC1-FNTB, CIB2, CIMIP2C, CIRBP, CITED1, CLCN3, CLCN4, CLCN5, CLCN7, CLDN11, CLEC11A, CLINT1, CLIP3, CLNS1A, CLPTM1, CLSTN1, CLSTN3, CMBL, CMTM5, CNPPD1, COBLL1,
COL14A1, COL15A1, COL22A1, COL2A1, COMMD4, COPG1, COPS8, COPS9, CORO1B, CORO2B, CPEB2, CPEB4, CPM, CPNE1, CPQ, CPT1A, CPT2, CPVL, CPXM2, CRABP1, CRACD, CREG1, CRELD2, CRISPLD1, CRTAC1,
CRY1, CRYAB, CSF2RA, CSNK1D, CSPG4, CST1, CSTB, CTBP2, CTDSPL, CTHRC1, CTNNB1, CTNS, CTSA, CTSD, CTSF, CTSG, CTSH, CTSK, CTSO, CTSV, CTTN, CUL4B, CX3CL1, CXXC1, CYB5B,
CYB5R1, CYBA, CYBC1, CYFIP2, CYGB, CYP1B1, CYP24A1, CYP27A1, CYP2U1, CYP39A1, CYP51A1, CYP7B1, CYRIB, CYSTM1, CYTH3, CYTL1, DAAM2, DAB2, DACT1, DACT3, DAPK1, DCAF15, DCAF5, DCP2, DCT,
DCXR, DDX19A, DDX39A, DDX3Y, DDX60L, DECR1, DERL2, DGAT1, DGKQ, DHCR24, DHCR7, DHRS2, DHRS3, DHRS7, DIPK1B, DIPK1C, DIS3L2, DLC1, DLL3, DLST, DMKN, DMXL1, DNAJA4, DNAJB1, DNAJB11,
DNAJC4, DNASE2B, DNM2, DNMT3A, DOCK9, DONSON, DPH3, DPP3, DPYSL4, DSG2, DSTYK, DTD1, DTWD2, DTX3L, DUS1L, DUSP15, DUSP3, DUSP4, DUSP6, DVL2, DYNC1LI2, DYRK1A, DYSF, DZIP3, EAF1,
EARS2, ECHDC3, ECM1, EDA, EDA2R, EDEM1, EDNRB, EEF1A2, EEIG2, EFCAB14, EFEMP2, EFHD1, EFNA2, EFR3B, EGFL7, EGLN1, EGR1, EHD3, EHHADH, EIF4E2, ELL, ELMO2, ELOF1, ELOVL1, EMB,
EMC10, EMILIN2, EMP1, EMP3, EN1, ENDOD1, ENO2, EPAS1, EPB41, EPB41L3, EPG5, EPHA8, EPM2AIP1, EPS15, ERG28, ESRP1, ETFA, ETNK1, ETNK2, ETNPPL, ETV1, ETV3, ETV5, EVA1A, EVI5L,
EXO5, EXOC6B, EXOC8, EXTL1, EYA1, EYA4, F11R, FADD, FAH, FAM111A, FAM149A, FAM161A, FAM167A, FAM168A, FAM169A, FAM174B, FAM178B, FAM217B, FAM241B, FAM89A, FAM91A1, FARP1, FARP2, FASN, FAXC,
FBLN1, FBLN2, FBXO11, FBXO22, FBXO28, FBXO32, FBXO42, FBXW11, FBXW7, FCGRT, FCMR, FDFT1, FDXR, FGD1, FGD5, FGFR1, FGFR4, FGL2, FIP1L1, FKBP15, FKBP2, FLNC, FMN1, FMNL2, FMO4,
FMOD, FN3K, FN3KRP, FNDC1, FNIP1, FNIP2, FOS, FOXK2, FOXL2, FOXO6, FRMD4B, FRMD6, FST, FSTL5, FTH1, FTO, FUCA1, FUS, FXYD5, FYB1, FYCO1, FZD6, FZR1, G3BP2, GABARAP,
GABRQ, GADD45A, GAL3ST3, GALE, GALM, GALNT12, GALNT14, GALNT3, GAPDHS, GAREM2, GASK1B, GATA4, GATAD2A, GBGT1, GCNT2, GDF15, GDPD5, GDPGP1, GFM1, GFPT1, GFUS, GGA2, GINS2, GIPC1, GIPC3,
GJB1, GK, GLMP, GLOD4, GLS2, GLUL, GLYR1, GM2A, GMIP, GMPR, GNAS, GNG12, GNG7, GNPDA1, GNPTAB, GNPTG, GOLGA1, GPAA1, GPAT4, GPATCH3, GPC3, GPC4, GPD2, GPM6B, GPNMB,
GPR137B, GPR143, GPR155, GPR161, GPR19, GPR27, GPRC5B, GPRIN1, GPRIN3, GPS1, GPX1, GPX8, GRAMD4, GREB1, GRID1, GRID2, GRINA, GRK2, GRK3, GRN, GSC, GSDMD, GSKIP, GSN, GSPT2,
GSTM3, GSTO1, GSTP1, GTF2F1, GTF3C3, GTSE1, GXYLT1, GYG2, GYPC, H1-0, H2AJ, H2AZ1, HABP4, HACL2, HADHB, HAPLN1, HAPLN3, HBEGF, HDAC11, HDGFL2, HDGFL3, HECTD3, HELZ, HERC5, HERC6,
HERPUD1, HES6, HEXB, HEXIM1, HEY1, HGH1, HGS, HHAT, HIP1R, HJURP, HMG20A, HMG20B, HMGCR, HMGCS1, HMGXB3, HOXA10, HOXA3, HOXB13, HOXB2, HOXB7, HOXD9, HPGD, HRH2, HSBP1L1, HSD17B11,
HSD17B14, HSD17B7, HSDL1, HSF1, HSPA1A, HSPA2, HTRA1, HTRA3, HYCC2, IBSP, ICAM1, ID2, IDH1, IDH2, IDI1, IER5, IFI16, IFI27L2, IFI6, IFNAR2, IFT81, IGFBP2, IGFBP3, IGFBP4, IGSF11,
IGSF8, IL16, IL17RA, IL17RC, IL1RAP, IL4R, ILKAP, ILRUN, INCENP, INKA2, INPP4B, INPP5B, INTS3, INTS4, INTS6L, IP6K3, IRF4, IRF5, IRX6, IST1, ISYNA1, ITGA1, ITGA9, ITGB3, ITIH3,
ITIH5, ITPKB, IVNS1ABP, JAG2, JARID2, JAZF1, KANK1, KAT2B, KAZN, KBTBD7, KBTBD8, KCNAB1, KCNAB2, KCNH1, KCNJ12, KCNN2, KCTD15, KDM2A, KDM5B, KDM5D, KHSRP, KIAA0930, KIAA1614, KIF12, KIF16B,
KIF1A, KIF20B, KIF26A, KIF3A, KIRREL1, KIT, KLC3, KLF2, KLHL15, KLHL27, KLHL35, KLHL36, KMT5B, KPNA1, KPNA6, KREMEN2, KRTAP13-2, KRTAP19-1, LAMA4, LAMA5, LAMC3, LBX1, LCP2, LDB3, LDLR,
LDLRAD2, LEPROT, LGALS3, LGI3, LGI4, LGMN, LHFPL1, LIMD1, LIMK2, LINS1, LIPE, LITAF, LLGL1, LMBR1, LMF1, LMTK1, LMX1B, LNPK, LNX2, LOC102724023, LOC112694756, LONP1, LONP2, LONRF1, LONRF2,
LOXL4, LPAR1, LPXN, LRCH2, LRMDA, LRP12, LRP3, LRPAP1, LRRC45, LRRC4B, LRRK2, LRRN4CL, LSAMP, LSM14B, LTK, LURAP1, LY6E, LY96, LYN, LYNX1, LYPD6, LYPD6B, LYRM7, LYSET, LYSMD4,
LYST, LZTS1, M6PR, MACO1, MACROH2A1, MACROH2A2, MAFF, MAGED1, MAGED2, MAGI2, MAN2B1, MAP10, MAP1LC3A, MAP1LC3B, MAP2K4, MAP3K11, MAP3K6, MAP4K3, MARCHF7, MARCKSL1, MARK4, MATN2, MBNL3, MBOAT1, MBOAT2,
MC1R, MCC, MCF2L, MCOLN1, MCOLN3, MCRIP1, MDFI, MDM2, MED15, MEGF6, MEIS1, MERTK, MESD, MEST, METAP2, METTL9, MFAP3L, MFGE8, MFSD12, MGAT4A, MGAT5, MGP, MGRN1, MIA, MICAL1,
MICB, MICOS10-NBL1, MIMS2, MITF, MKRN2, MLANA, MLIP, MLPH, MMAB, MMP12, MMP14, MMP15, MMP17, MMP8, MMP9, MNMIP1, MOAP1, MOB1B, MOGAT1, MOGAT3, MOK, MON1B, MORC4, MOSPD2, MOXD1,
MPG, MPHOSPH6, MPPED2, MPZ, MREG, MRPL11, MRPL12, MRPL21, MRPL37, MSL3B, MSMO1, MTFR1L, MTHFR, MTSS1, MTUS1, MUC7, MUL1, MVD, MXI1, MYEF2, MYL9, MYLIP, MYO10, MYO1B, MYO1D,
MYO9B, MYOC, NAB2, NAGK, NALF2, NANOS1, NAP1L5, NAPRT, NAPSA, NARS2, NATD1, NBPF1, NCAM1, NCAM2, NCK2, NDE1, NDFIP1, NDUFA10, NDUFA13, NDUFAF8, NDUFC2, NDUFS7, NDUFS8, NDUFV1, NECAB2,
NEO1, NEU3, NEURL1B, NFATC2, NFIA, NFKBIE, NFKBIZ, NFYC, NGLY1, NHLRC1, NHSL1, NHSL3, NIBAN1, NKD1, NKX2-4, NLRP2B, NMRK2, NMU, NOAZFP, NOL6, NPAT, NPC2, NPL, NPLOC4, NPR1,
NPTX2, NR4A3, NRG3, NRIP3, NSF, NSG1, NUCB1, NUDT16, NUDT4, NUDT8, NUP210, NUP93, NUPR1, NXN, NXPH4, NYNRIN, OBSCN, OGDHL, OLFM1, OPLAH, ORC6, OSBPL11, OSBPL2, OSBPL9, OSGIN1,
OSGIN2, OSTF1, OSTM1, OXA1L, OXNAD1, P2RX7, P3H1, P3H2, P4HB, PACS1, PAG1, PAK4, PANK3, PAPLN, PAQR8, PARD6G, PARP10, PARP9, PAX3, PCDHB16, PCDHGC3, PCIF1, PCTP, PCYT2, PDE3A,
PDE3B, PDE6D, PDE8A, PDE9A, PDK2, PDK3, PDLIM5, PDP2, PDXDC1, PELI2, PEPD, PER3, PFKFB2, PFKL, PGAP1, PGAP6, PGF, PGM1, PGRMC1, PHACTR1, PHC1, PHF23, PHLDA1, PHLDA3, PHTF2,
PI15, PI4K2A, PIGA, PIK3R1, PIK3R3, PIMREG, PIP4K2A, PIP4K2C, PIP4P2, PIR, PITPNC1, PITPNM1, PJA1, PKNOX2, PLA1A, PLCB3, PLCB4, PLCG1, PLCG2, PLEKHA2, PLEKHA3, PLEKHA4, PLEKHA5, PLEKHB2, PLEKHF1,
PLEKHG3, PLEKHH1, PLEKHM2, PLEKHO2, PLK2, PLP1, PLSCR1, PLSCR4, PLXNA1, PLXNB2, PLXNC1, PMP2, PMP22, PNKD, PNMA3, PNMA6A, PNPLA3, PNRC2, POMGNT1, PPCS, PPDPF, PPFIA1, PPFIBP2, PPIP5K2, PPM1H,
PPM1K, PPP1CA, PPP1R12B, PPP1R13B, PPP1R14A, PPP1R15A, PPP1R37, PPP1R3D, PPP2R1A, PPP4R2, PPP4R3A, PPP6R3, PRAC2, PRAG1, PRAME, PRDM7, PRDX1, PRG2, PRIMA1, PRKCE, PRKCZ, PRKD2, PRMT2, PRMT7, PROC,
PROS1, PRR5, PRRX2, PRSS21, PRSS35, PRXL2A, PRXL2B, PSD2, PSEN2, PSMB2, PSMB4, PSMC4, PSMD8, PTGDS, PTGR1, PTK7, PTP4A3, PTPN1, PTPN3, PTPRM, PTPRU, PTTG1, PTTG1IP, PUF60, PURA,
PXDN, PXMP2, PXMP4, PYCARD, PYGL, QDPR, QPCT, QPRT, RAB11A, RAB17, RAB1A, RAB1B, RAB22A, RAB27A, RAB29, RAB32, RAB38, RAB43, RAB5C, RAB6B, RAB7A, RAB8A, RAB9A, RABIF, RAD9A,
RADIL, RADX, RAMP1, RANBP10, RAP1GAP, RAPGEF4, RARB, RASA3, RASSF3, RBM11, RBM3, RBM38, RBM4, RBMS1, RBMS3, RCBTB2, RCC2, RCE1, RCHY1, RDH11, RDH13, REEP6, RELL1, RELL2, RELT,
RENBP, RER1, RETREG2, RETSAT, RFLNB, RFTN1, RGS1, RGS10, RGS12, RGS20, RGS9BP, RHOBTB3, RHOD, RHOQ, RIC1, RIOX1, RIPK4, RIPOR2, RMND5B, RNASE1, RNASE12, RNASE3, RNASEH1, RNF130, RNF14,
RNF144A, RNF145, RNF19A, RNF31, RNPEP, RNPEPL1, RO60, ROPN1, ROPN1B, RORA, RPL9, RPS6KA4, RPS6KA5, RPS6KB2, RPUSD3, RRAGC, RRAGD, RRM2, RRM2B, RSF1, RTN4RL1, RUBCNL, RUNX3, RUSF1, RXRG,
RYBP, S100A1, S100B, S1PR5, SACK1D, SAMD4A, SAMM50, SAR1B, SC5D, SCAMP2, SCAMP5, SCD, SCD5, SCFD2, SCIN, SCML4, SCPEP1, SCRIB, SDC1, SDC3, SDCBP, SDCBP2, SEC13, SEC22B, SEC24A,
SEC61A1, SECISBP2L, SELENBP1, SELENOM, SELENON, SEMA5A, SEMA6A, SEMA6D, SEPHS2, SEPTIN11, SEPTIN2, SEPTIN3, SEPTIN4, SEPTIN6, SEPTIN8, SERINC5, SERPINA1, SERPINB9, SERPINF1, SERPINH1, SESN1, SETDB2, SFMBT1, SFRP5, SFTPC,
SGCD, SGK1, SGK3, SH3BGRL, SH3BP5, SH3GL2, SH3TC1, SHARPIN, SHC1, SHCBP1, SHPK, SIN3B, SIRPA, SKAP2, SLAMF7, SLC12A2, SLC12A4, SLC12A7, SLC16A2, SLC16A4, SLC16A6, SLC18B1, SLC19A2, SLC1A4, SLC20A2,
SLC22A17, SLC23A1, SLC24A4, SLC24A5, SLC25A25, SLC25A36, SLC25A4, SLC25A46, SLC25A5, SLC26A11, SLC27A1, SLC27A3, SLC2A10, SLC2A3, SLC30A1, SLC31A1, SLC35F6, SLC36A1, SLC38A1, SLC38A10, SLC40A1, SLC43A3, SLC44A2, SLC45A2, SLC47A1,
SLC5A4, SLC5A6, SLC66A1, SLC6A8, SLC71A2, SLC7A8, SLC9A1, SLF2, SLFN5, SMAD6, SMAD9, SMAP2, SMARCA1, SMCR8, SMIM12, SMPD1, SNAI2, SNAPC2, SNCA, SND1, SNN, SNPH, SNTB1, SNTB2, SNX1,
SNX10, SNX2, SNX8, SOAT2, SOCS1, SOCS4, SORBS1, SORCS1, SORT1, SOX13, SOX8, SPAG1, SPARC, SPATA18, SPATA22, SPIDR, SPMIP8, SPNS1, SPON2, SPRING1, SPRTN, SPRY1, SPRY3, SPRY4, SPSB1,
SQLE, SQOR, SQSTM1, SRD5A3, SRGN, SRSF4, SSH3, SSX1, ST3GAL6, ST6GAL1, ST6GALNAC2, ST8SIA1, STAG3, STAM, STARD10, STARD4, STARD8, STAT1, STAT5A, STK10, STK24, STK32A, STMN1, STOM, STRN3,
STX3, STX7, STXBP1, STXBP2, STXBP5, STXBP6, SUCNR1, SUCO, SULT1A1, SULT4A1, SUPT5H, SUSD5, SUSD6, SWAP70, SYCE1, SYDE1, SYK, SYNGR1, SYNJ1, SYNJ2BP, SYNPO2L, SYT5, SYTL2, TAB3, TAF7,
TAF7L, TAFA5, TAMALIN, TANC1, TANGO2, TAOK3, TBC1D10A, TBC1D14, TBC1D16, TBC1D2B, TBC1D7, TBCD, TBX18, TBX2, TC2N, TCEAL4, TCEAL6, TCEANC2, TCF25, TCF7L1, TDRD10, TDRD7, TEAD1, TECPR1, TECR,
TEKTIP1, TELO2, TENT2, TENT5A, TEP1, TERF2IP, TES, TESK2, TEX30, TFAP2A, TFEB, TFPT, TFRC, TGFBR1, TGFBR2, TGFBRAP1, TGM2, THEM4, THUMPD3, TIGAR, TIMM29, TIMM50, TINCR, TLE1, TLNRD1,
TLX3, TM7SF3, TMC6, TMCC2, TMED10, TMEM117, TMEM121, TMEM131, TMEM134, TMEM161B, TMEM163, TMEM164, TMEM167A, TMEM192, TMEM214, TMEM215, TMEM229B, TMEM255A, TMEM268, TMEM33, TMEM50B, TMEM98, TMF1, TNFRSF14, TNFSF12,
TNS1, TOGARAM1, TOM1L2, TOP3A, TOR1AIP1, TOR1AIP2, TOX, TOX4, TP53INP1, TP53INP2, TP53RK, TPBGL, TPCN2, TPD52, TPM2, TPRG1L, TRAF3IP2, TRAF4, TRAK2, TRAPPC10, TRAPPC11, TRAPPC12, TRAPPC13, TRIB1, TRIB2,
TRIM38, TRIM5, TRIM62, TRIM67, TRO, TRPC4AP, TRPM1, TRPV2, TSC22D3, TSC22D4, TSNAX, TSPAN10, TSPAN11, TSPAN14, TSPAN15, TSPAN17, TSPAN3, TSPAN7, TSPAN9, TSPEAR, TSPYL2, TSPYL5, TTC7B, TTC8, TTYH2,
TUBB2A, TUBB3, TUBB4A, TWIST2, TXLNA, TYW2, UAP1L1, UBL3, UCK1, UGCG, UGP2, UGT2B7, UNC93B1, UQCRC2, UQCRFS1, UROD, USB1, USF1, USF2, USO1, USP35, USP48, USP51, USP53, USP7,
USP9Y, VAC14, VANGL2, VAT1, VEPH1, VIPAS39, VLDLR, VMA22, VOPP1, VPS26C, VPS33B, VPS35L, VPS45, VPS53, VSTM2L, WARS1, WASHC5, WDFY1, WDHD1, WDPCP, WDR26, WDR45B, WDR81, WDR91, WFDC1,
WFS1, WIPF3, WLS, WNK4, WTIP, WWC1, WWP1, XAB2, XKR8, XPC, XPNPEP1, XYLT1, YBX2, YIF1A, YIPF5, YOD1, YPEL5, YWHAB, ZBTB40, ZC3H12C, ZC3H13, ZC3H7A, ZCCHC14, ZDHHC24, ZDHHC7,
ZEB2, ZFAND3, ZFAND5, ZFAND6, ZFP36L1, ZFY, ZFYVE1, ZFYVE16, ZFYVE26, ZIK1, ZMAT2, ZMAT3, ZMPSTE24, ZMYND8, ZNF100, ZNF132, ZNF134, ZNF148, ZNF175, ZNF18, ZNF254, ZNF256, ZNF260, ZNF268, ZNF274,
ZNF280A, ZNF280B, ZNF281, ZNF302, ZNF317, ZNF331, ZNF334, ZNF354C, ZNF362, ZNF410, ZNF418, ZNF441, ZNF461, ZNF502, ZNF503, ZNF506, ZNF518B, ZNF529, ZNF532, ZNF549, ZNF558, ZNF567, ZNF585B, ZNF595, ZNF606,
ZNF641, ZNF654, ZNF672, ZNF689, ZNF703, ZNF708, ZNF714, ZNF717, ZNF738, ZNF761, ZNF772, ZNF773, ZNF776, ZNF778, ZNF79, ZNF813, ZNF827, ZNF841, ZNF845, ZNF850, ZNF853, ZNF875

Set: GSE213588 10 V 2 TRAMETINIB HUMAN
Study: GSE213588
